Gene set: glafenine-7257
Species: Homo sapiens
Database: Harmonizome dataset CMAP Signatures of Differentially Expressed Genes for Small Molecules
Set type: small molecule perturbation
Association: gene-small molecule associations by differential expression of gene following small molecule perturbation
Measurement: gene expression by microarray

Increased expression (98):
ABCC3 AMBRA1 AMDHD2 ANKRA2 ANP32A-IT1 AP1M2 AP5Z1 APC ARHGAP26 ARHGEF11 BAIAP2 BCL2L11 BRD4 BTN3A2 C1S CCDC85C CCNJ CD52 CES2 CHMP6 CIB2 CISH CLCN6 CLUHP3 CREBZF
CRELD1 CSF1 DHODH DHRS9 EMSY EPPK1 ERAP2 F11R FCER1G FEM1B FXYD2 GADD45A GK H1-6 H3C3 HHAT HIF1AN IL1R1 INCENP IPO8 IRF6 IRS2 KAT6A KCNJ2 KIF5C
KLF2 LIG4 LOC730101 LRRFIP1 MADCAM1 MAP7 MBTD1 MED13L MTHFR MYO9B NF1 NXPE3 OASL OTUD3 PALM PDGFRL PEX1 PEX5 PEX7 PGAP1 PHLDA3 PPP4R3A RECQL5 RGS4 RTEL1
RUSC2 RWDD3 SETD6 SFTPB SGCB SGSM3 SLC12A4 SLC26A6 SPART STC1 SVEP1 TIMM10B TMEM242 ULBP2 VPS37A WWC1 ZC3H7B ZMYND8 ZNF112 ZNF165 ZNF34 ZNF37BP ZNF407

Decreased expression (97):
TMEM209, TIGD6, ATP13A2, PI4KA, MCMBP, MNS1, PNRC1, CTNNBL1, ACSF2, TRAPPC14, CCNO, SH2D4A, USP32, GTF3C5, ASB7, ADAM15, WARS2, ZNF385D, INPP4B, TRMU, SNX24, ALDH18A1, CIRSR, ZNF324, SAMD9,
ID3, JUNB, AEN, TM7SF2, RBM42, HSD17B2, MICALL2, CLEC16A, ODF2, USB1, TBC1D19, ST6GALNAC2, EVA1B, NPR3, ZNF415, GPRASP1, TMEM120B, LTBP2, SLC12A8, MFSD12, PIGH, ACTG2, ZNF574, CHST11, PRAME,
ATAD3A, SP140L, SLC39A1, POLA2, SLC67A1, SH3BGR, LHFPL6, CAPN5, AFAP1, ZFP69B, ATP8B1, TSPAN1, EDC3, MYLK, GPS2, TTC23, NUDT3, SLC25A10, TRPM2, ORAI3, RNF121, FHOD1, TTC33, THOP1, BTBD2,
HAUS7, LSR, PRICKLE3, LUC7L, ARHGDIB, TMEM132A, NOL6, TOMM22, ANKFY1, RCL1, FAAP24, USP27X, FBXO46, MMP13, BCAS4, ZNF804A, TOR4A, BLOC1S1, ATP8B2, P2RX5, SLC2A6, OTUB2
